Organism: Homo sapiens
Source: Enrichr library LINCS L1000 CRISPR KO Consensus Sigs
Set type: genes differentially expressed after knockdown, knockout, mutation or overexpression of the named gene
Resource: https://maayanlab.cloud/sigcom-lincs/#/Download

Up-regulated or higher (245):
A2M, ADM, AGRN, AHNAK2, AHSP, AIDA, AKR1C1, AKR1C2, ALAS2, ANGPT1, AOC1, APOBEC3B, APOL6, AQP1, AQP3, ARHGEF3, ASS1, ATF3, ATP2B4, BAMBI, BCAM, BTG1, BTG2, C3, CAMK2N1,
CASP1, CASP10, CD74, CD93, CDCA4, CEACAM1, CEACAM5, CEACAM6, CELSR2, CFI, CHL1, CHMP4A, CHP1, CHST2, CIT, CLCN3, CLIC3, CLPX, CLTB, COL15A1, CPA3, CTSB, CTSH, CXCL11, CYP1A1,
CYP1B1, CYP51A1, DDX60, DEFA6, DEFB4A, DHRS9, DMBT1, DPEP1, DUOX2, DUSP5, ECPAS, EGR1, EHBP1, EIF2S3, EIF5A, ELF3, EPB42, EPCAM, EPHB2, F3, FAXDC2, FBXW2, FCGBP, FOLR1, FOSB,
FOXF1, FOXF2, FYB1, GAPVD1, GIMAP4, GLUL, GMPR, GPRC5A, GPX2, GREB1, GSE1, HBD, HBQ1, HBZ, HERC5, HERC6, HLA-B, HMGCS1, IARS2, ID4, IFI27, IFI30, IFI44, IFI44L, IFI6,
IFIH1, IFIT1, IFIT3, IFITM1, IGFBP2, IGFBP5, IL1RN, IL7R, ISG15, IVL, IVNS1ABP, JAG2, JCHAIN, JUNB, JUND, KANK1, KCNJ15, KDM5A, KLF1, KLF10, KLK10, KLK11, KLK12, KLK13, KLK6,
KLK7, KLK8, KYNU, LAMC1, LAMP3, LBH, LCN2, LEF1, LPCAT1, LRP8, LTBP1, LXN, MALL, MAP3K5, MAP4K4, MAP7, MAST4, MEIS1, MKRN1, MMD, MMP7, MPP1, MREG, MRTFB, MSMO1,
MUC1, MVP, MX1, MX2, NBR1, NDFIP1, NELL2, NEO1, NPTX1, NR4A1, NRP1, OAS1, OAS2, OAS3, OASL, PALMD, PCK2, PCP4, PCSK1, PDZK1IP1, PDZRN3, PF4, PI3, PIP5K1B, PLA2G2A,
PPBP, PRKAR1A, PTEN, RAD23B, RAI14, RANBP2, RCBTB2, RGCC, RGS10, RNASE1, RNF43, ROBO1, RSAD2, S100A9, SAMD9, SAT1, SATB2, SELENBP1, SERPINA3, SERPINB3, SERPINB4, SERPINF1, SFTPC, SIK1, SLC1A4,
SLC4A1, SLC6A14, SMC1A, SORD, SPINK2, SPRR3, SQLE, SSBP3, STOM, STRA6, SVIL, TAF15, TAL1, TBX2, TCAF1, TCTN2, TFF3, TGFBI, TGM2, THBS1, TM4SF1, TM7SF2, TMEM14B, TMEM158, TMEM164,
TNC, TNFRSF21, TNFSF10, TRPS1, TSPAN13, TXN, TXNIP, TYROBP, UBB, UBE2E1, UBE2L6, USP18, VAMP8, VIL1, WFDC1, WNK1, XAF1, XPO7, ZFP36L1, ZNF217

Down-regulated or lower (244):
ABHD17A, ACAT2, ACD, ACTA1, ADAT1, ADCY2, ADGRG2, ADGRL2, ALDH1A1, ANKRD10, ANO1, APEX1, APMAP, APOC1, ARHGAP29, ARMCX1, ARMCX6, ARNT2, ASPN, ATG4B, AURKB, AZGP1, BAD, BEX1, BGN,
BMP4, CA2, CALML5, CAMP, CCL18, CCN3, CCNB1IP1, CCNC, CD200, CD40, CDC20, CEBPZ, CGRRF1, CILP, CLEC11A, CLGN, COL11A1, COL6A1, COL6A2, CPNE1, CRP, CYB5R2, CYFIP2, DDX39A, DHRS2,
DNAJA3, DOCK4, DSE, DZIP1, EEF1D, EFHD1, EIF3G, ELANE, ETNPPL, F2RL1, FADD, FBLN5, FBN1, FBN2, FEZ1, FLG, FMO3, FUT9, FXYD6, GABRP, GAS1, GMPR2, GNA11, GOLGA8A, GPRC5B,
GPX4, GPX7, GRAMD2B, GSDMD, GTF3A, HAUS7, HHEX, HOXC6, HYOU1, IDH3B, IKZF1, IMP3, INHBA, INPP5F, INSR, IQGAP2, IRAK3, ITM2A, ITPA, JAG1, JMJD6, KAZN, KCNK1, KIAA0930, KLHL41,
KRT14, KRT17, KRT18, KRT7, KRT8, LACTB2, LAMA2, LMNB2, LOXL2, LTBP4, LTF, MAEA, MAGEA3, MAGEA6, MAGED1, MAP3K3, MBP, MCM5, METTL17, MFAP2, MFAP5, MICAL1, MKKS, MMP2, MN1,
MNAT1, MYBPC1, MYO5C, NAP1L2, NAP1L3, NAT1, NDRG2, NDUFS7, NHERF1, NNMT, NOP56, NSFL1C, OMG, ORC1, OSBPL1A, OXA1L, PAN2, PCNA, PDE10A, PDE4DIP, PDGFRL, PDLIM5, PDZK1, PEG10, PFN2,
PHB2, PIK3CD, PILRB, PIN1, PIP, PLAAT3, PLEKHM1, PLK2, PLP1, PLPP2, PMM2, PMP22, PNMA2, POGLUT2, POLD4, POLR2I, POSTN, PPFIA1, PPIE, PRKD3, PROCR, PRTN3, PSD3, PSMB4, PTGIS,
PUF60, PWWP3A, PXDN, QPCT, RELB, RFC4, RFC5, RGS13, RPIA, RPS4Y1, RYR1, SALL2, SAP30, SAXO6, SCGB2A2, SDC4, SDR39U1, SEMA6A, SERPINB5, SFSWAP, SGCE, SHB, SLC25A6, SLC31A2, SLC38A1,
SMCO4, SNAI2, SNRPA, SNRPB, SOX10, SRSF6, STK10, SULT1C2, TAF1D, TAGLN, TBC1D16, TCEAL2, TCEAL9, TCF4, TCP1, TFF2, THAP11, THBS2, TIMM13, TMEM135, TMEM176B, TMEM230, TMEM45A, TMSB15A, TMT1A,
TNFAIP6, TRIB3, TSPAN8, TSPYL5, TTLL7, USP11, VCAM1, VPS16, VPS51, VPS72, WASF1, XPNPEP1, ZBTB16, ZFPM2, ZNF22, ZNF232, ZNF423, ZNF589, ZNF91

Set: PHLDB2
